Organism: Homo sapiens
Source: Enrichr library L1000 Kinase and GPCR Perturbations
Set type: genes differentially expressed after knockdown, knockout, mutation or overexpression of the named gene
Resource: https://clue.io/

Up-regulated or higher (300):
FCGR1A, KCNB2, NOX3, FOXC2, OLFML2A, FBXW10B, UBA52, FKBP9, LYST, DGKQ, ZNF576, ZBTB7A, TULP4, AP1AR, CEMP1, EXTL1, TULP2, ARMCX4, TRMT11, KSR1, NR2F1, DLGAP1, WRNIP1, ATF6, OR2H2,
PPAN, KCTD20, ABHD6, KIF25-AS1, CTAGE11P, HECA, PMFBP1, KCTD7, EIF2AK3, ENO2, LARP7, ETV3, ADAM8, HCRTR1, LINC00342, POLD3, ZNF780B, USP34, GGPS1, OXCT2, JCAD, PCDHB8, NPAP1, ETV1, CACNA1F,
ZMYND10, ZNF287, ITPKC, IL26, ACTR10, DMRT1, HERC1, METTL1, ZNF132, OR7A17, KNL1, STX4, COL6A2, RHEB, MBL1P, STAM2, CCL22, LOC100130354, RFC1, SDHC, NTSR2, UGGT1, UBQLN3, FBXL8, TSGA10,
ZNF407, ITGB1, KIAA1549L, DCHS1, SPEF1, RAD21L1, ZDHHC18, PTTG2, TMEM184B, NDUFAF7, CYSLTR1, FBXO22, N4BP2L2-IT2, SIRT3, RENBP, YIF1A, GARNL3, DOK2, MIR600HG, XYLB, CYP2U1, GAST, RPS3A, CHAT, PPP1R13L,
AHCYL1, FOXD3, B9D1, LAPTM5, ZNRD2, NAXD, RAB6A, SGK2, PCDHB11, AVPR1A, ANKS1B, LCMT2, NAPG, HPGD, RNASEL, RAB1A, CTNS, ARHGEF38, PAX7, KIRREL1, SRR, STAMBPL1, FARS2, EPCIP, SULT1B1,
SMARCD1, SCGB1D1, PSD4, NABP1, GRK4, LAMA4, ALDH3B2, SESN1, H4C8, TK2, SPTBN5, PPIAL4A, LOC440792, LRP12, KRTAP2-4, MCHR1, TF, ZFPL1, FNDC8, LOC100287483, NOL7, PYY, C8G, PRPF38B, CLDN14,
MAP3K11, FCGR3B, ACAP1, AKAP13, TBX19, SLC2A10, CDK20, RASSF8, DDX42, MECOM, ZSWIM1, DDX21, VPS33A, BPNT2, GRIP1, TAS2R13, RUNX1, TSPAN2, PLAAT2, SSTR5, DEFA5, NPVF, MYO7B, R3HCC1L, CNDP2,
DISC1, CDSN, NBR2, TRPA1, ATXN3L, ZNF81, PYGO1, MAP4K1, POU2F3, RNF14, SYMPK, PLA2G10, CDON, CDADC1, DDX4, EXOC6B, H2BC11, NXF2, H4C7, OR10H3, SLC16A10, DYRK1B, MLNR, ZNF154, METTL8,
LOC100131298, NARS1, SEMA6C, MPHOSPH6, CTNNA1, IGH, ZNF358, CCDC186, C1orf54, HCN4, CCDC82, CLCA4, RSRP1, TTLL5, PDE4A, PIWIL2, IL10, NR2F6, MYO3A, HSPA9, MAGEB4, INSL6, PCDH11X, AP4E1, SPTSSA,
RAPGEF4, PLCB1, RREB1, GPR137, ATXN7L1, SLC6A11, ICAM1, H1-6, GPR135, CASP3, POFUT2, ZDHHC17, INSIG2, EIF4G1, FANCL, ADAM30, TMA16, SPINK1, XIAP, SOS2, HGF, RASAL2, OR2F2, KMT2D, TSBP1,
ADAM3A, FEZF2, LOC100128640, SMOX, FMO6P, TMEM238L, FRMD1, SLC2A4, CDK5R1, PITPNM3, MKRN3, PLEKHA2, MSH6, AVPR2, SOCS7, ST7L, SPAM1, PMS2P4, ADAM22, CCL20, WASL, SLC25A42, ALLC, SOX15, ITSN1,
EPN3, ADCY6, CSNK1G1, ACOX3, CHKA, KRT3, NXPH4, TTBK2, REG3A, AAMP, ZFHX2, CDC42BPA, ZNF835, MBP, ZNF35, SLCO5A1, OR2C1, HIF3A, SMAD4, SLC39A1, SAA3P, CCIN, ZNF467, OR1A2, NPBWR2

Down-regulated or lower (300):
ABCC2, ABHD17A, ACVR1B, ADAM12, ADAM19, ADGRE3, AGTPBP1, ALG12, ALG3, ALKBH4, ALOXE3, ANGPTL7, ANKRD55, ANXA13, AOAH, AOC2, APBB2, ARHGEF16, ARHGEF9, ATOSB, ATP6AP2, ATP6V0A1, ATXN7, AVEN, BAG3,
BCAN, BICD2, BIN3-IT1, BMP1, BTBD7, BTD, BTN2A3P, CABP5, CACNA1A, CACNA1S, CACNG1, CAND1, CAPN5, CASP6, CASP9, CCHCR1, CCNB1, CCND3, CCRL2, CD101, CD24, CDC25C, CDKL2, CEMIP2, CER1,
CETP, CHD9, CHRNA2, CHRNA3, CLSTN1, CNGB3, COL18A1, CPLX2, CTAGE1, CTIF, CYLC1, CYP2C19, CYP2E1, CYP3A43, DAAM2, DAZAP2, DCAF11, DCHS2, DDX49, DES, DEXI, DHTKD1, DHX8, DLX6, DNAJB12,
DNAJC6, DOC2B, DOCK5, DUSP13B, EDA2R, EDN1, EFCAB6, EHD3, ENTPD2, F2, FAHD2A, FAM186A, FARSA, FASTKD2, FASTKD4, FBXL5, FBXO42, FCN2, FDX1, FGF13, FILIP1L, FOSL2, FRAS1, FRYL, FXN,
FXYD1, GDNF, GIGYF2, GINS3, GP6, GPR65, GRK2, GRM6, GRM7, GRTP1, GSN-AS1, GTF3C2, GUCA1B, GYG1, HAAO, HCFC1R1, HDGFL3, HERC3, HJURP, HNF1A, HNRNPM, HOXC13, HRH4, HTATSF1, HTR1D,
HTR1E, IFNA6, IGF1R, IKBKE, IPO5, IRGC, IRS2, JAK3, JPT2, KANK1, KCNC3, KCNJ15, KCNK7, KDELR2, KIF23, KIR2DL2, KLHL21, KRT83, KRTAP5-9, LBH, LENEP, LEPR, LILRA1, LINC00312, LOC100506935,
LOC100507009, LOC282997, LPAL2, LRFN4, LRRC47, LYPLA2P1, MAGEC3, MALT1, MAP7, MAP7D3, MATN3, MED20, MGAT3, MGLL, MIA3, MINPP1, MKKS, MRPS11, MRPS34, MSH4, MSX2, MTHFD2L, MYL11, MYL2, MYO19,
MYO1A, MZT2B, NAA16, NAA80, NASP, NIPAL2, NOL6, NR1H2, NRAP, NSUN7, NTF3, NUFIP1, OCA2, ONECUT1, OPRD1, OR10C1, OR12D2, OR1A1, P4HA1, PAK1, PCBP2, PDCD6, PDE6G, PDGFRB, PDS5B,
PEAK1, PES1, PGAP2, PHB2, PHC1, PHF24, PIK3CB, PIN1P1, PIP5K1B, POU6F1, PPP2R5C, PRMT8, PRPH2, PSME4, PSPC1, PYGB, PZP, RAB11FIP3, RAB3B, RANGAP1, RASL11B, RBMS2, RECQL5, RETN, RFPL3,
RFXANK, RNF5, RPL35A, RPP38, RPS7, RRAGA, RUNX2, SCGB2A1, SCN10A, SCN1B, SCN4A, SCTR, SEC24C, SGCA, SH3BP2, SIRT7, SKP2, SLC35F6, SLC3A1, SLC43A1, SLC7A10, SMAD9, SNAI1, SPINT2, SPTA1,
SRD5A1, SRSF4, SSUH2, ST3GAL6, STUB1, SV2B, SYNE3, TAAR5, TAOK1, TAS2R7, TCF25, TFE3, THEM6, TKT, TMEM14B, TMEM50A, TMPRSS2, TNFRSF11B, TNFRSF8, TOPBP1, TRAPPC12, TRIM26, TRIM27, TRO, TRPC7,
TSN, TTC27, TXNDC9, TYW1, TYW2, UBE2A, URGCP, USP49, VEZT, VRK1, VSTM4, WDR18, WDR4, WDR59, YBX3, YIPF1, ZBTB18, ZMYM3, ZNF174, ZNF239, ZNF391, ZNF492, ZNF510, ZNF550, ZNF551

Set: GPR4 knockdown 96h HA1E
